Organism: Mus musculus
Source: Enrichr library RNAseq Automatic GEO Signatures Mouse
Set type: genes differentially expressed between conditions of a GEO RNA-seq study

Up-regulated or higher (250):
Tmem248, Cpne8, Fbxl22, Creb3l3, Gm8091, Dhcr24, Tmem79, Pgd, Slc4a5, Gm1604a, Lrrk2, Pilrb2, Stk16, Rin3, Fcho2, Zfp976, Rps6ka2, Erdr1x, Mag, Dnmt3l, Grk3, Gm2011, Kif1b, Entpd6, Syne1,
Ccdc97, Traf4, Gne, Psg23, Col11a2, Arhgef39, Meaf6, Gpr179, Tjp1, Fam222b, Cep164, Aff1, Polm, Mybpc3, Gfi1, 1700020L24Rik, Retsat, Fmo1, Folr1, Kdm5d, Zng1, Eeig1, D630023F18Rik, Slc44a4, Chst13,
Ubxn11, Plod3, Qrich2, Cd37, Rpia, Galnt18, Hoxb13, Slc26a8, Eif4g3, Atrn, Ttc39b, Gng12, Hmgn2, Akap13, Cdc50c, Mogs, Rab44, Noct, Cntrl, Ikzf2, Kif24, Clec18a, Gmip, Ppp2cb, Ptbp3,
Cd34, Pimreg, Pde6d, Sec16b, Dbr1, Telo2, Tbl1xr1, Als2, B4galnt1, Srf, Dapp1, Sh3kbp1, Ciapin1, Gal3st4, Fam117a, Parp8, Tent5a, Kctd7, Usp20, Hrh4, Flnb, Pcsk9, Cdo1, Vill, Slc5a11,
Fnbp1l, Clstn3, Siglecf, Cbfa2t3, Aspa, Fasn, Gtse1, Igflr1, Cox6b2, Prkn, Bckdha, Ss18l2, Gm1604b, Trim29, Dlc1, Irf2bp1, Fdps, Orai2, Rtl8c, Niban3, Aldh3b1, Pde2a, Slc27a3, Ash2l, Tmed3,
Pcyt2, Rab3gap1, Igf1r, Oaf, Lrp8, Stx3, St3gal4, Ap4m1, Ttll3, Gm15267, Nphp3, Slc35d1, Mbd6, Sos2, Cbx4, Trim45, Mapk4, Clec11a, Nopchap1, Gm11258, Stard4, Tfap4, Zfp512b, Cd63, Sh3bp5l,
Eng, Mrpl41, Patz1, Slc25a37, Tha1, Paxbp1, Man2b1, Cdh24, Col7a1, Mapkapk3, Cd82, Hagh, Etv4, Tysnd1, Pitpnm2, Tead2, Csgalnact2, Pilrb1, Ttc39c, Cd59b, Gm4149, Lyset, Fhip1b, Icam2, Prg3,
Usp11, Sez6l2, Vcam1, Six5, Btla, Adarb2, Zfp444, Phlda3, Cmc2, Nt5c3b, Gata2, Atxn1, Col20a1, Tmem198, Prg2, Acat2, Slc27a2, Plac8, Arhgap45, Wdr31, Eml5, Matk, Myl12b, H2ac5-ps, Gm8956,
Fbxo17, Ica1l, Sac3d1, Gm28437, Pxylp1, Nr4a2, Snx11, Slc49a4, Gsr, Gm20605, Cdk5rap1, Zfp507, Rnf43, Rgcc, Cldn15, Capn9, Gm7972, Arap3, 4930524J08Rik, Ino80c, Slc47a2, Espn, Il11ra1, Lrrn4cl, Spi1,
Meis1, Rassf10, Atp6-ps, Mpp4, Dhrsx, Emc6, Slc38a6, 4930438A08Rik, Lipe, Bcl11b, Rere, AI464131, Pigl, Tymp, Ccdc178, Kti12, Pgp, Star, Ccdc125, Pidd1, Dedd2, Limd2, Gxylt1, Hexd, Rtl8a

Down-regulated or lower (250):
Vcan, Slc11a1, Il6st, Pid1, Cd300lg, Serpinb10, Hoxa11, Rps4l, Sulf2, Lair1, Cybb, Spp1, Ppm1l, Atf3, Cd180, Stom, Stox2, Pparg, Camk2d, Retreg1, Lrpap1, Satb1, Lpl, Tmem86a, Ptprj,
Sell, Tcf7l2, Mpeg1, Ccl3, Tmem176b, Klra17, Rgl1, Pla2g2e, Fggy, Ca4, Tlr7, Raet1e, Hpse, Rin2, Rassf4, Prnp, Gas7, Prdm16, Ifi204, Ptpro, Mmp12, Hbb-bt, Ccr10, Plk2, H2-Aa, Abcb4,
Cnn3, Msr1, Jun, Plekhm3, Kctd12b, Rbm47, P2ry6, Arhgap12, Rcbtb2, BC021767, Tmem106a, Ephx1, Rbpms, Lrrc8b, Irf8, P4ha2, Fam78b, Zcchc24, Ifitm3, Sirpb1a, Myof, Arnt2, Col4a5, Epas1, Plau,
P2ry13, Xdh, Gprc5b, Ifi209, Qpct, Eps8l1, Tnfsf12, Soat1, Ank, Rai14, Cttnbp2nl, Sphk1, Plxnb2, St3gal1, Tns1, Il33, Slc27a1, Nlrp1b, Skida1, Adgrg6, Enpp1, Ctsc, Anxa5, 1700025G04Rik, Olfm1,
Gem, Lgmn, Tdrkh, Lsp1, Marchf1, Hopx, Sirpb1b, Rab7b, Serpinb6b, Plekhm1, Ism1, Dusp3, Il2ra, Tpd52, 6430548M08Rik, Tubb6, Tpm4, Ptgfrn, Ccl2, Tifa, Creb3l2, Rasgrp3, Anpep, Lamc1, Shtn1,
Slc30a4, Dlgap4, Scpep1, H2-Q6, Igf2bp2, St3gal5, Jaml, Rasa4, Mmp13, Nlrc5, Tsc22d1, Plek, Csf1, Akt3, Il6ra, Arhgap22, Pcdh7, Dock7, Gfra1, Lrp1, Akr1b8, Cln8, Plekho1, Angptl2, St3gal2,
Trnp1, Parvb, Bahcc1, Col23a1, Abhd6, Ube2l6, Ighm, Dhrs3, Cd28, Dok7, Dse, Fblim1, Tnni2, Mt2, Slc29a3, Fabp5, Nrp2, Slc49a3, AI607873, Gck, Ctss, Trem2, Vwf, Tnfsf8, St8sia4,
Bcl2l11, Phf11b, Ifi203, Rasgef1b, Sumf1, Tgfbi, Ccl24, Slc15a3, Cp, Ap5s1, Mtss1, Il7r, Lipa, Fam20c, Ephb2, Cd302, Sirpb1c, Tmem268, Il13ra1, Rgs1, Fn1, Cd9, Arhgap24, Clec5a, Hmox1,
Dab2, Asph, Chil3, Hcar2, Rab11fip5, Gask1b, Fpr2, Itga1, Clec4n, Sh3pxd2b, Mitf, Unc5b, F13a1, Prkch, Rusc2, Clec4d, Csf1r, Sdc3, Apbb2, Cd74, Mgam, Ifi211, Plin2, Elovl7, Zfp618,
Aopep, Sgpl1, Mmp8, Rgs16, Cds1, Rnase4, Psap, Colec12, Arap2, Gipr, Slc37a2, Emp1, Sdc4, Ms4a6d, Raet1d, Ctsl, Adra2c, Bst1, Adamtsl5, Lzts1, C1qtnf6, Npas2, Nrp1, Frmd4b

Set: All-Trans Pan-Rar Antagonist Evi1 GSE123255 2
Study: GSE123255
